BRD-K36363294_I-BET151_MCF7_24_h_3.33_um
Homo sapiens, Harmonizome dataset LINCS L1000 CMAP Signatures of Differentially Expressed Genes for Small Molecules

Set type: small molecule perturbation
Association: gene-small molecule associations by differential expression of gene following small molecule perturbation
Measurement: gene expression by L1000 assay

Increased expression (111):
- TMEM100 (transmembrane protein 100)
- BPTF (bromodomain PHD finger transcription factor)
- SELENOP (selenoprotein P)
- POLG2 (DNA polymerase gamma 2, accessory subunit)
- SQSTM1 (sequestosome 1)
- CIRBP (cold inducible RNA binding protein)
- FLRT3 (fibronectin leucine rich transmembrane protein 3)
- CD55 (CD55 molecule (Cromer blood group))
- GPRC5A (G protein-coupled receptor class C group 5 member A)
- RGCC (regulator of cell cycle)
- ACBD3 (acyl-CoA binding domain containing 3)
- MEAF6 (MYST/Esa1 associated factor 6)
- SDC2 (syndecan 2)
- HES1 (hes family bHLH transcription factor 1)
- CKB (creatine kinase B)
- RIN2 (Ras and Rab interactor 2)
- SMYD3 (SET and MYND domain containing 3)
- ACKR3 (atypical chemokine receptor 3)
- NEU1 (neuraminidase 1)
- APPBP2 (amyloid beta precursor protein binding protein 2)
- MAF (MAF bZIP transcription factor)
- ANXA5 (annexin A5)
- CDH11 (cadherin 11)
- SAT1 (spermidine/spermine N1-acetyltransferase 1)
- YPEL5 (yippee like 5)
- PDE8B (phosphodiesterase 8B)
- CD24 (CD24 molecule)
- FN1 (fibronectin 1)
- SIRT3 (sirtuin 3)
- ARHGAP29 (Rho GTPase activating protein 29)
- SOX9 (SRY-box transcription factor 9)
- ALDOC (aldolase, fructose-bisphosphate C)
- LAMB1 (laminin subunit beta 1)
- PNKP (polynucleotide kinase 3'-phosphatase)
- PNMA1 (PNMA family member 1)
- WSB1 (WD repeat and SOCS box containing 1)
- EDNRA (endothelin receptor type A)
- ASMTL (acetylserotonin O-methyltransferase like)
- CITED2 (Cbp/p300 interacting transactivator with ED-rich tail 2)
- LRPAP1 (LDL receptor related protein associated protein 1)
- TTC3 (tetratricopeptide repeat domain 3)
- IGFBP5 (insulin like growth factor binding protein 5)
- BASP1 (brain abundant membrane attached signal protein 1)
- LGALS1 (galectin 1)
- TSC22D3 (TSC22 domain family member 3)
- MAPRE2 (microtubule associated protein RP/EB family member 2)
- IDH1 (isocitrate dehydrogenase (NADP(+)) 1)
- CDKN1C (cyclin dependent kinase inhibitor 1C)
- TBC1D9 (TBC1 domain family member 9)
- SMAD3 (SMAD family member 3)
- TNFRSF21 (TNF receptor superfamily member 21)
- RRAGC (Ras related GTP binding C)
- 1060P11.3
- PPIC (peptidylprolyl isomerase C)
- MGP (matrix Gla protein)
- BNIP3L (BCL2 interacting protein 3 like)
- PLK2 (polo like kinase 2)
- GATA3 (GATA binding protein 3)
- STXBP1 (syntaxin binding protein 1)
- WDR45 (WD repeat domain 45)
- CES1 (carboxylesterase 1)
- GLRX (glutaredoxin)
- MMD (monocyte to macrophage differentiation associated)
- DCLK1 (doublecortin like kinase 1)
- VIM (vimentin)
- PHACTR2 (phosphatase and actin regulator 2)
- PTCH1 (patched 1)
- SRGN (serglycin)
- PRKAR1A (protein kinase cAMP-dependent type I regulatory subunit alpha)
- TPP1 (tripeptidyl peptidase 1)
- CTSK (cathepsin K)
- VCL (vinculin)
- TBX3 (T-box transcription factor 3)
- QPCT (glutaminyl-peptide cyclotransferase)
- SERPINI1 (serpin family I member 1)
- LRP4 (LDL receptor related protein 4)
- LIMCH1 (LIM and calponin homology domains 1)
- H2AC6 (H2A clustered histone 6)
- LAMP5 (lysosome associated membrane protein 5)
- ARMCX2 (armadillo repeat containing X-linked 2)
- COLEC12 (collectin subfamily member 12)
- SLC16A3 (solute carrier family 16 member 3)
- PCYOX1 (prenylcysteine oxidase 1)
- TOMM34 (translocase of outer mitochondrial membrane 34)
- LYZ (lysozyme)
- ABCG1 (ATP binding cassette subfamily G member 1)
- SERINC3 (serine incorporator 3)
- PAPSS1 (3'-phosphoadenosine 5'-phosphosulfate synthase 1)
- DAPK1 (death associated protein kinase 1)
- RHOB (ras homolog family member B)
- THBD (thrombomodulin)
- ABCA1 (ATP binding cassette subfamily A member 1)
- IFI6 (interferon alpha inducible protein 6)
- TSPAN12 (tetraspanin 12)
- CYP1B1 (cytochrome P450 family 1 subfamily B member 1)
- CEMIP2 (cell migration inducing hyaluronidase 2)
- NEBL (nebulette)
- ISG15 (ISG15 ubiquitin like modifier)
- SEPTIN10 (septin 10)
- WIPI1 (WD repeat domain, phosphoinositide interacting 1)
- DAB2 (DAB adaptor protein 2)
- MARCKSL1 (MARCKS like 1)
- FSTL1 (follistatin like 1)
- DDIT4 (DNA damage inducible transcript 4)
- TIMP1 (TIMP metallopeptidase inhibitor 1)
- FUCA1 (alpha-L-fucosidase 1)
- KCTD12 (potassium channel tetramerization domain containing 12)
- TXNRD1 (thioredoxin reductase 1)
- PEG10 (paternally expressed 10)
- S100P (S100 calcium binding protein P)
- PALLD (palladin, cytoskeletal associated protein)

Decreased expression (81):
ANPEP APOD ARG1 ASPM BCL2A1 BDH1 BIRC5 C1R CAPN1 CCL19 CDC20 CDK1 CHI3L1 CHIC2 CRYBG1 DDR1 DEFB1 DLGAP5 ESPL1 ESR1 FABP5 FABP7 FANCI FHL2 FOXM1
GRWD1 GYPC HMGB2 HOXC10 HOXC6 HPGD HSPD1 ICAM3 IER3 IGLJ3 IGLV3-19 IRS2 JADE2 JMJD6 KIF14 KRT18 LSM5 MAD2L1 MAFF MREG MUC1 MYB MYBPC1 NETO2 NME4
NMU PBK PCLAF PDLIM1 PDZK1 PLK1 POLE2 PRC1 PRSS23 PYCR1 RAB25 RCAN1 RFC3 SERPINA1 SLC1A3 SLC25A14 SLC27A2 SLC4A4 SNX10 SORBS3 SORL1 SPDEF ST14 SUV39H1 TARP
TDO2 TFF3 TFPI2 TOP2A UBE2C VDAC1
